CPC006 MCF7 24H-bx-795-10.0
Homo sapiens, Enrichr library LINCS L1000 Chem Pert

Set type: genes differentially expressed after treatment with a drug or compound
Resource: https://clue.io/

Up-regulated or higher (136):
AARS1 ABCC6 ABHD6 ADCY9 ADCYAP1 ADH5 ADM AGPAT3 AHR AKIRIN2-AS1 AKT1 ALDH4A1 AMACR AMDHD2 AMHR2 APEH APMAP APPBP2 ARF4 ARID5B ARMC6 ASCL1 ASCL3 ASMTL ATP2B1
ATXN10 BHLHE40 BLCAP BNC2 BTN3A2 C2CD2L C2orf68 C6orf120 C6orf15 CAPN10 CARD10 CARMIL1 CASP6 CCL5 CD47 CDC14B CDHR1 CDKN2D CEP68 CERS4 CFH CHD4 CHN2 CLU CMAS
COL1A1 CRYZ CTNNAL1 CXCR5 DAPK1 DGKE DNAJB2 DNAJC6 DPM2 DTL DUSP22 EHMT1 EI24 EID1 EIF1AX ENPP1 ENSA EPN2 ESM1 F3 FAM30A FBXO11 FDFT1 FERMT2 FFAR2
FMO2 FMR1 FOXF1 FRMPD1 FZD1 GATD3 GNG5 H2BC4 HAUS6 HCG4B HDC HEXB HLA-DRA HMGXB4 HSPA1A IFT122 IGF2BP2 IQGAP1 ITCH ITGAE KBTBD11 KCND3 KRIT1 KRT5 LHCGR
LMO4 MIA2 MISP MLN NALF2 NAXD ODR4 OPCML PECR PMM2 PNP PROS1 PSRC1 PXMP2 RAB21 RAC2 RAD50 RNF19A RPL18 SMNDC1 SNX6 STAC SYK SYNRG TAF1A
TBC1D1 TCTA TEAD3 TFEB ULK2 USP14 ZSWIM1 ZWILCH ZWINT ZXDB ZXDC

Down-regulated or lower (75):
PPIB, AAK1, ASTN1, SLC25A4, BABAM2, FXYD3, ATP6V0A1, PHGDH, CYP2C9, AOAH, COL18A1, ANXA11, COL4A3, DUSP14, ANO10, RFC2, IFNA2, STMN1, CALML5, RALA, FAM53B, GUCY1A2, FOLH1, CD7, CDH18,
GPX7, HNRNPDL, ABHD2, AGXT, NPHS1, AP3S2, RRP1B, PTPN13, ATP6V1D, FDX1, PPID, FLJ11292, ELOC, PMS2P5, NENF, CCT5, FBXW4P1, PTPRC, PAK4, ATP8B4, DYNLL1, HSP90AB1, APOA1, H2BC9, SACK1E,
GABBR1, ALOX12B, DNAH17, H2AC6, GORASP2, CAPN11, ARL1, LAGE3, B3GNT1, ALOX12, GAS7, GPC4, POLR1HASP, TRAM2, KXD1, FGF2, ICAM3, GML, CNOT4, BCL2, DDOST, IQCH, SESN1, MROH9, PPIC
